# fulvestrant-1238

Organism: Homo sapiens
Source: Harmonizome dataset CMAP Signatures of Differentially Expressed Genes for Small Molecules
Set type: small molecule perturbation
Association: gene-small molecule associations by differential expression of gene following small molecule perturbation
Measurement: gene expression by microarray

Increased expression (100):
- NMT1 (N-myristoyltransferase 1)
- ITGA2B (integrin subunit alpha 2b)
- AAAS (aladin WD repeat nucleoporin)
- PDK2 (pyruvate dehydrogenase kinase 2)
- ETV6 (ETS variant transcription factor 6)
- MSL3 (MSL complex subunit 3)
- PPP4R3A (protein phosphatase 4 regulatory subunit 3A)
- ATAD5 (ATPase family AAA domain containing 5)
- WIPF1 (WAS/WASL interacting protein family member 1)
- ZNF747 (zinc finger protein 747)
- RASAL2 (RAS protein activator like 2)
- FBRS (fibrosin)
- CYTH3 (cytohesin 3)
- PHF3 (PHD finger protein 3)
- GRIK5 (glutamate ionotropic receptor kainate type subunit 5)
- FGF5 (fibroblast growth factor 5)
- PNMA2 (PNMA family member 2)
- ING1 (inhibitor of growth family member 1)
- PTPN18 (protein tyrosine phosphatase non-receptor type 18)
- CYTH4 (cytohesin 4)
- ARSB (arylsulfatase B)
- ADCK2 (aarF domain containing kinase 2)
- SCD (stearoyl-CoA desaturase)
- TRABD (TraB domain containing)
- ZNF174 (zinc finger protein 174)
- NOD1 (nucleotide binding oligomerization domain containing 1)
- CASP1 (caspase 1)
- GLI2 (GLI family zinc finger 2)
- TBX19 (T-box transcription factor 19)
- VAC14 (VAC14 component of PIKFYVE complex)
- HOXD1 (homeobox D1)
- ZNF225 (zinc finger protein 225)
- CD40 (CD40 molecule)
- SYT11 (synaptotagmin 11)
- SLC16A7 (solute carrier family 16 member 7)
- KDELR3 (KDEL endoplasmic reticulum protein retention receptor 3)
- BIN1 (bridging integrator 1)
- SEC14L4 (SEC14 like lipid binding 4)
- DHODH (dihydroorotate dehydrogenase (quinone))
- KCNJ15 (potassium inwardly rectifying channel subfamily J member 15)
- EMSY (EMSY transcriptional repressor, BRCA2 interacting)
- REX1BD (required for excision 1-B domain containing)
- TRIM25 (tripartite motif containing 25)
- ALDH3B1 (aldehyde dehydrogenase 3 family member B1)
- AGFG1 (ArfGAP with FG repeats 1)
- TSKU (tsukushi, small leucine rich proteoglycan)
- CD6 (CD6 molecule)
- OAZ3 (ornithine decarboxylase antizyme 3)
- VGLL3 (vestigial like family member 3)
- RGS10 (regulator of G protein signaling 10)
- RAPGEF2 (Rap guanine nucleotide exchange factor 2)
- ZNF862 (zinc finger protein 862)
- ALDOB (aldolase, fructose-bisphosphate B)
- KLF12 (KLF transcription factor 12)
- PARVB (parvin beta)
- KMT5A (lysine methyltransferase 5A)
- GAS7 (growth arrest specific 7)
- KCNG1 (potassium voltage-gated channel modifier subfamily G member 1)
- TIMM50 (translocase of inner mitochondrial membrane 50)
- ZNF571 (zinc finger protein 571)
- GNA11 (G protein subunit alpha 11)
- IKBKB (inhibitor of nuclear factor kappa B kinase subunit beta)
- RGS4 (regulator of G protein signaling 4)
- GABBR2 (gamma-aminobutyric acid type B receptor subunit 2)
- PDE6C (phosphodiesterase 6C)
- MFN2 (mitofusin 2)
- SUPT20H (SPT20 homolog, SAGA complex component)
- RPL35A (ribosomal protein L35a)
- XDH (xanthine dehydrogenase)
- FMOD (fibromodulin)
- CTSZ (cathepsin Z)
- DIXDC1 (DIX domain containing 1)
- LRFN3 (leucine rich repeat and fibronectin type III domain containing 3)
- GRK6 (G protein-coupled receptor kinase 6)
- MAPKAPK2 (MAPK activated protein kinase 2)
- SOD3 (superoxide dismutase 3)
- EFNB3 (ephrin B3)
- OPLAH (5-oxoprolinase, ATP-hydrolysing)
- THRB (thyroid hormone receptor beta)
- KLHL36 (kelch like family member 36)
- ABCA11P (ATP binding cassette subfamily A member 11, pseudogene)
- MTNAP1 (mitochondrial nucleoid associated protein 1)
- FASTKD2 (FASTK mitochondrial RNA regulator 2)
- PATZ1 (POZ/BTB and AT hook containing zinc finger 1)
- PSMD13 (proteasome 26S subunit, non-ATPase 13)
- SPN (sialophorin)
- GLE1 (GLE1 RNA export mediator)
- FGGY (FGGY carbohydrate kinase domain containing)
- IGHM (immunoglobulin heavy constant mu)
- ARHGDIA (Rho GDP dissociation inhibitor alpha)
- RAC3 (Rac family small GTPase 3)
- STK4 (serine/threonine kinase 4)
- FRS2 (fibroblast growth factor receptor substrate 2)
- MMP14 (matrix metallopeptidase 14)
- RAD23B (RAD23 nucleotide excision repair protein B)
- SYN2 (synapsin II)
- ABL2 (ABL proto-oncogene 2, non-receptor tyrosine kinase)
- EIF2S2 (eukaryotic translation initiation factor 2 subunit beta)
- PRKG2 (protein kinase cGMP-dependent 2)
- GGT1 (gamma-glutamyltransferase 1)

Decreased expression (98):
USP20, MMP9, CNNM4, MAST3, LRP5L, SUN2, BTBD8, DNAJB2, PIP5K1C, ZNF667, TLN1, IFT54, GPR19, CHPF, GPRIN2, LRRC8E, CATSPERZ, FOXC1, MCC, ACD, GDPD3, SLC75A1, CCT6B, ZNF552, EEIG1,
ITPKB, PRR15L, NME5, DDX31, ELOVL4, GMEB1, CA11, OSR2, CASZ1, GRPR, SCD5, ARHGEF28, FAM120C, SH2B2, NOL6, PLEKHM2, APH1B, MPP3, RGP1, LIN7B, EFNA3, RWDD2A, ABCA7, P2RY6, THBS3,
UBQLN4, ASB6, MAFG, NT5DC3, HOXC4, RHBDF2, PLEKHG6, SLC9A1, MRPL44, HROB, NOL12, ACADSB, CDR2L, ELP6, H2AC18, FAAP24, POMT2, CBY1, TWNK, GALT, ERN2, POLD4, MFSD6, PLA2G15, GARRE1,
CTDP1, CORO1A, TPCN1, ZNF574, C1orf115, NRAS, STRN, OCLN, TGS1, PCYT2, CEMIP2, FAM53B, ME3, CENPT, ALS2CL, GBF1, TYW2, ZNF324, OVGP1, ABHD8, TMEM184B, RNF122, PLD2
